Gene set: BRD-K77547920_-666_MCF7_24.0_h_10.0_um
Species: Homo sapiens
Database: Harmonizome dataset LINCS L1000 CMAP Signatures of Differentially Expressed Genes for Small Molecules
Set type: small molecule perturbation
Association: gene-small molecule associations by differential expression of gene following small molecule perturbation
Measurement: gene expression by L1000 assay

Increased expression (142):
CBR3 GABARAPL1 ITGA5 FABP5 INHBA DUSP5 1060P11.3 PI3 S100A9 KRT5 MAPKAPK5 AKR1C2 AQP3 ODC1 KLF6 TALDO1 PLPP3 ALDH3A1 SLC2A1 AKR1C1 ADM GADD45A SLC7A11 ANXA1 TRIM16
FOSL1 ME1 ECPAS DNAJB2 STX1A PDGFA S100A8 TPM4 TXNRD1 CLCN3 GREM1 KLF4 KRT6B LARP6 CEBPG FN1 HOPX SPRR3 SPRR2B MAP1B GULP1 DKK1 SLC6A8 SERTAD2 RIT1
SFN SPRR1B KRT16 DUSP4 CTSL TGFBI SOX9 LGALS8 MIR22HG KRT6A KRT17 TMBIM1 UPP1 CCL5 NMRK1 NFIL3 ABCB6 RIOK3 PHLDA2 IFRD1 PKP1 GSTP1 PGD SAT1 SPRR1A
TNFRSF12A RAP1GAP GLS ASNS TRIB1 CDKN1A NQO2 PSAT1 CAPN2 ZYX CD99 ACLY GARS1 FSCN1 TUFT1 MAP4K4 PDLIM4 ZFAND5 HAPLN1 CSGALNACT1 TXN SH3BGRL3 GCLC COL6A2 ATP1B1
NPC1 ATF4 ATF3 FOXD1 PIR CTSZ ABHD4 LRP10 DSP COMP S100A7 GCLM MAFG SERPINB5 KLF5 PPP1R15A COXFA4L2 TRIM29 AKR1B10 SQSTM1 DUSP1 PHLDA1 RALB SLC3A2 RBMS1
BIN1 LAMA3 S100P ISG20 IDS NDRG1 BNIP3 NIBAN1 DUSP3 PERP UCHL1 MAP1LC3B PLA2G2A CYP1B1 HMOX1 FGFR3 TUBB2A

Decreased expression (154):
ADIRF, AGR2, ALB, AMIGO2, ARHGDIB, ARL3, ASCL1, ASPM, AURKA, BCHE, BIRC5, BUB1, C3, C4BPA, C7, CCNA2, CD200, CDC20, CDC7, CDK1, CDKN2C, CENPA, CENPM, CHEK2, CKS2,
CTSH, CXCL12, DCPH1, DDX17, DEPTOR, DHFR, DLGAP5, DLK1, DNAJC12, DSCC1, DTL, DUT, ELOVL6, ENPP2, ERBB3, ESPL1, ESR1, FANCI, FBP1, FBXO5, FEN1, GABRP, GFRA1, GINS1, GINS2,
GSTM3, GTSE1, HADH, HELLS, HLF, HMGB2, HMMR, HNMT, HPGD, IFI16, IGF1, IL17RB, ISYNA1, JCHAIN, KIF11, KIF14, KIF18B, KIF20A, KIF2C, KPNA2, KRT23, LAGE3, LGALS3BP, LIG1, LMNB1,
MAD2L1, MARCKS, MCM2, MEIS2, MT1E, MTHFD1, MUC16, MXRA5, MYB, NBN, NDC80, NEK2, NET1, NHERF1, NPY1R, NR2F2, NT5DC2, NUSAP1, PAFAH1B3, PBK, PBX1, PCLAF, PCNA, PDGFC, PEG10,
PLAT, PLK1, PLS1, PNMA8A, POLE2, POLG2, PRIM1, PRSS23, PTTG1, PXMP2, RARRES2, RFC3, RFC5, RFX5, RPA3, RPIA, RRM2, SALL2, SAMSN1, SERPINA1, SERPINA5, SERPINA6, SLC27A2, SLC29A1, SLC39A6,
SORL1, SPC25, SPDEF, STMN1, SUB1, SYBU, TCF7L2, TFF1, TFPI2, THBS1, THYN1, TMEM106C, TMT1A, TOP2A, TPX2, TRMT5, TRPS1, TSPAN6, TTK, TUBB, TUSC3, TYMS, UBE2C, UBR7, UGT2B15,
VRK1, WEE1, WFDC2, ZWINT
